GSE171292_5_v_2_ehhadh_mouse
Mus musculus (genes given as human orthologs), Harmonizome dataset RummaGEO Gene Perturbation Signatures

strain b6/129 liver age weeks wt l ac vs strain b6/129 liver age weeks ehhadh ko saline (RummaGEO, )

Study: GSE171292
Link: https://rummageo.com/term-search?q=GSE171292
Set type: gene perturbation
Association: gene-gene perturbation associations by differential expression of genes across RNA-seq samples from NCBI GEO
Measurement: gene expression by RNA-seq

Increased expression (1217):
AACS, AAMDC, AARS2, ABCA9, ABCB10, ABCB11, ABCC6, ABCD2, ABCG5, ABCG8, ABHD14A, ABHD14B, ABHD17A, ABTB1, ACAA2, ACAD8, ACADSB, ACAP3, ACBD5, ACLY, ACP5, ACSM1, ACSM3, ACSM5, ACSS2,
ACVR1, ACY1, ACY3, ADAMTS6, ADAMTS7, ADGRA3, ADGRV1, ADH1C, ADH4, ADH5, ADI1, ADRA1B, ADRB3, AFM, AFMID, AGFG2, AGL, AGMAT, AGT, AHDC1, AHR, AHSG, AIF1, AIFM1, AIFM3,
AK3, AK4, AKR1A1, AKR1D1, AKR1E2, AKR7A2, ALAS2, ALB, ALCAM, ALDH16A1, ALDH1B1, ALDH4A1, ALDH5A1, ALDH7A1, ALDH8A1, ALG10, AMBP, AMDHD1, AMOTL2, AMPD2, AMT, ANG, ANGPTL3, ANGPTL8, ANK3,
ANKRD37, ANKRD54, ANKS3, ANKS4B, ANP32A, ANTKMT, ANTXR2, ANXA13, APEH, APH1A, APOA2, APOBEC1, APOC1, APOE, APOF, APOH, ARF5, ARFGAP2, ARFIP2, ARHGAP24, ARHGAP29, ARHGAP4, ARHGAP42, ARHGAP45, ARHGAP6,
ARHGEF37, ARID5B, ARL5B, ARL5C, ARRDC3, ARRDC4, ASAP3, ASGR2, ASPH, ATG101, ATP11C, ATP13A2, ATP2B2, ATP5IF1, ATXN7L1, AUH, AURKA, AZGP1, B3GALNT2, B3GALT1, B3GNT8, B4GALT7, BAAT, BAIAP2, BATF3,
BBOX1, BCAR1, BCAR3, BCAT2, BCL3, BCL7C, BCO2, BCORL1, BDH2, BHLHE40, BIRC5, BLK, BLVRB, BMF, BNIP2, BOK, BORCS6, BPHL, BRCA2, BRD3, BRDT, BRIP1, BST2, C10orf62, C12orf57,
C17orf100, C19orf12, C1orf115, C1orf159, C1orf210, C1orf226, C1orf74, C1RL, C22orf39, C2orf68, C2orf69, C2orf72, C4orf33, C5, C8A, C8B, C9orf152, CA1, CA11, CA14, CA3, CA5A, CA5B, CA8, CACNA1D,
CALHM6, CAMK2N1, CAPN10, CARD10, CASP3, CASP6, CASTOR2, CBS, CBX5, CBX8, CBY1, CCDC107, CCDC117, CCDC137, CCDC138, CCDC152, CCDC163, CCDC166, CCDC57, CCDC85C, CCL27, CCNB2, CCR7, CCS, CD302,
CD40, CD47, CD74, CD82, CDADC1, CDC42EP4, CDH18, CDK19, CDK2AP2, CDKN1B, CDKN2D, CDO1, CEBPA, CEBPE, CECR2, CELSR2, CENATAC, CENPL, CENPX, CEP250, CEP43, CEP44, CEP72, CETN2, CFAP141,
CFAP20, CFAP68, CFB, CFI, CGGBP1, CHAC2, CHAD, CHEK2, CHRD, CHRNB2, CIB2, CIMIP3, CITED2, CKS2, CLCN2, CLMB, CLU, CMPK2, CMTM6, CNMD, CNN3, CNOT8, CNP, CNPY3, CNPY4,
COL18A1, COL27A1, COL5A3, COL7A1, COMMD1, COMMD7, COPS7B, COQ8A, CORO7, CP, CPN2, CPNE3, CPOX, CREBL2, CRHR2, CRYBA4, CSK, CSPP1, CTH, CTNNBIP1, CTSC, CTSH, CUTA, CWF19L1, CXCL12,
CXXC5, CYB561A3, CYB5A, CYB5B, CYP21A2, CYP26A1, CYP26C1, CYP2E1, CYP2F1, CYP2R1, CYP46A1, CYP4V2, CYP51A1, CYP7A1, CYS1, D2HGDH, DALRD3, DAND5, DCAF11, DCLK3, DCPS, DCXR, DDAH1, DDOST, DDX11,
DDX50, DENND11, DEPDC7, DEXI, DGCR2, DHCR24, DHDH, DHFR, DHODH, DHRS11, DHRS3, DHTKD1, DLG3, DLL1, DMAC2, DNAH8, DNAJC12, DNAJC4, DOCK4, DOCK6, DOK2, DOK3, DOK6, DPY19L3, DPYS,
DSG2, DUT, E2F1, EBP, EBPL, ECE1, ECHDC1, ECHDC3, EDC3, EDEM1, EDRF1, EEF2K, EFCAB3, EFNA1, EFNA3, EFNB2, EGFL8, EHBP1, EIF4B, ELL3, ELOVL6, ENAH, ENPEP, ENPP2, ENPP3,
ENTREP3, EPB41L5, EPHB4, EPN1, ERAP1, ERG28, ERN1, ERP29, ESD, ETHE1, ETNPPL, EVA1A, F10, F13B, F7, FAABTP, FADS6, FAH, FAM110A, FAM111A, FAM117A, FAM149A, FAM151B, FAM168A, FAM193B,
FAM234B, FAM43A, FAM89A, FANCG, FASTKD5, FBP1, FBXO46, FCSK, FDFT1, FDPS, FDX1, FECH, FERMT2, FETUB, FGF1, FGF11, FGFR3, FGFR4, FGGY, FHIP1A, FILIP1L, FKBP2, FKBP8, FLT3LG, FN3K,
FNDC3A, FNDC4, FNDC5, FNIP2, FOLR2, FOXA2, FOXN3, FOXQ1, FRAS1, FUCA1, FXYD1, FZD8, GABARAPL1, GALM, GAMT, GAS1, GAS2, GATD3, GBA2, GC, GCAT, GCC1, GCDH, GCH1, GCHFR,
GCKR, GCLC, GCLM, GCNT4, GCSH, GGACT, GGCX, GGH, GHRL, GJB1, GLO1, GLS2, GLT8D1, GLUD1, GLUL, GM2A, GNA12, GORASP1, GPANK1, GPC4, GPLD1, GPR12, GPR155, GPR84, GPSM2,
GPX1, GRAMD1A, GRB7, GRIK5, GRK4, GSAP, GTF2A2, H2AZ1, H2AZ2, H3-3A, HAAO, HABP2, HAGH, HAGHL, HAL, HAO1, HARS2, HCN4, HCRTR2, HDAC11, HDHD3, HDHD5, HDIP1, HEBP1, HERC6,
HES6, HGFAC, HHAT, HHEX, HIBADH, HINT2, HK3, HLA-DOB, HLA-DQA1, HLF, HMGCR, HMGN5, HNMT, HNRNPH3, HOGA1, HOMER1, HOMER2, HPGD, HPS5, HRG, HS6ST1, HSD11B1, HSD17B1, HSD17B6, HSD3B7,
HSF2, HSF4, IAH1, ID2, IDI1, IDNK, IDO2, IDS, IER5, IFNAR2, IFT27, IFT57, IGF2BP1, IGFALS, IGFBP4, IGIP, IGSF8, IHH, IKBKE, IKZF1, IL13RA1, IL18, IL1RAP, IL6R, ILDR2,
IMPA1, ING2, ING3, INHBC, INMT, INSIG1, IRF1, IRF5, IRF6, IRF7, ISG15, ISOC1, ITGA5, ITIH1, ITIH3, ITM2B, IVD, IYD, IZUMO4, JAK2, JMJD8, KALRN, KANK1, KANK2, KANSL1L,
KBTBD4, KBTBD7, KCNAB2, KCNK2, KCNK5, KCNN2, KCTD2, KHK, KIFC2, KLB, KLF12, KLF13, KLF15, KLHDC7A, KLHDC8B, KLHL3, KLKB1, KMT5C, KNG1, KRTCAP3, KYAT1, L2HGDH, LACTB, LAG3, LAMA4,
LAMP2, LCAT, LDLR, LDLRAD4, LEAP2, LECT2, LGR4, LGR5, LIFR, LIMD2, LIME1, LIN52, LIN7A, LIPC, LMNB1, LMTK1, LRIG1, LRP1, LRP2BP, LRPAP1, LRRC3, LRRC45, LRRC56, LRTM3, LSM6,
LY6E, LY75, LY86, MACROD1, MADD, MAF, MAFB, MAGIX, MAGT1, MAOB, MAP2K6, MAP3K10, MAP4K2, MAPK15, MAPRE2, MARF1, MAST3, MATCAP1, MBL2, MCC, MCEE, MCM10, MEPCE, MESD, METAP1D,
METRN, METTL17, METTL25B, METTL26, MEX3A, MFHAS1, MGAM, MGME1, MID1IP1, MIMS1, MIMS2, MINDY4, MIP, MITD1, MLLT10, MLXIPL, MMAB, MMP15, MMP19, MMS19, MOCS1, MOCS2, MOSPD3, MOV10, MPLKIP,
MPND, MPP4, MREG, MRNIP, MRPL39, MRPL49, MRPS25, MSMO1, MSRB1, MTARC2, MTHFD1, MVD, MVK, MX1, MXD1, MYCBP, MYCN, MYO1G, MYORG, MZF1, N4BP2L1, N4BP3, NAALADL2, NAB2, NADK2,
NAGA, NAGS, NAMPT, NARF, NCAM2, NDFIP1, NDRG2, NDUFAF6, NDUFV3, NECTIN3, NEURL3, NFIB, NFIL3, NFIX, NFKBIZ, NFYB, NGEF, NHERF1, NHERF2, NINJ1, NIPSNAP1, NIT2, NKX2-6, NLGN2, NLRP6,
NME3, NMRAL1, NMRK1, NOTCH2, NOTUM, NOX4, NPC2, NPR2, NQO2, NR0B2, NR1H4, NR1I3, NR2F2, NR3C1, NR5A2, NREP, NRN1, NSDHL, NSUN7, NTAQ1, NTHL1, NUAK2, NUCB1, NUDT16L1, NXF1,
NXPE2, OAF, OARD1, OCIAD2, OCLN, ODAD3, OGFOD2, OGFRL1, OLA1, OR4P4, ORMDL1, OSBPL5, OSGEP, OSGIN1, OTC, OTUB2, PAH, PAOX, PAPSS1, PARP14, PARP6, PBX2, PCBP4, PCDH18, PCNP,
PCP4L1, PCSK9, PDGFC, PDIA5, PDIA6, PDILT, PDK1, PDLIM7, PDXK, PECR, PELI1, PEMT, PER3, PEX26, PEX7, PFKM, PGM2L1, PGR, PGRMC1, PHF7, PHKA2, PHLDA1, PHYH, PHYHD1, PI16,
PIGR, PIK3C2B, PILRA, PIP4K2B, PIP5K1C, PIPOX, PITPNC1, PKDCC, PKLR, PKP3, PLAU, PLCB3, PLCXD1, PLCXD2, PLD1, PLEKHA6, PLEKHF1, PLEKHH3, PLG, PLK5, PLS3, PLXNA3, PLXND1, PM20D1, PMS1,
PNMA8C, PNP, PNPLA1, PNPLA6, PNPO, POLD2, POLG2, POLR2I, PON1, POP5, PORCN, PPAT, PPFIA4, PPIB, PPM1L, PPP1R3B, PPP1R3C, PPP2R2C, PPP4R3A, PPP4R4, PPP5C, PRADC1, PRAF2, PRDM10, PRDX2,
PRDX4, PREPL, PRICKLE3, PRKAB1, PRKD3, PRLR, PROC, PRODH, PRODH2, PROSER2, PROSER3, PROZ, PRPF40B, PRPS2, PRR12, PRR14, PRR16, PRR18, PRR33, PRSS53, PRXL2B, PSD3, PSEN2, PSMA1, PSMB10,
PSMB8, PSME2, PTMA, PTMS, PTPRD, PTS, PXDC1, PYGL, PYGO2, PYROXD2, RAB13, RAB17, RAB29, RAB3A, RABEP2, RAD51C, RAI14, RANBP3L, RAP2A, RAPGEFL1, RARA, RASGRP2, RASSF7, RASSF8, RBBP4,
RBL2, RBM10, RBM14-RBM4, RBM4, RBM47, RBMS2, RBP4, RCL1, RD3, RDH5, RDM1, RDX, REL, REPIN1, RESF1, RFNG, RGL3, RHBDL1, RHOBTB2, RIDA, RIGI, RITA1, RMI1, RNASE4, RNASEH2C,
RNASET2, RNF128, RNF144B, RNF169, RNF181, RNF213, RNF43, RNF5, ROPN1L, RPAIN, RPL3, RPS27L, RPUSD3, RSRP1, RTP3, RTP4, RUFY3, RWDD3, RXRA, S100A16, S1PR1, S1PR5, SAA4, SAMD1, SAMHD1,
SARDH, SAT2, SAXO2, SC5D, SCARB1, SCARF1, SCIMP, SCNN1A, SCRN2, SDC2, SDC4, SDF4, SDR9C7, SEBOX, SEC14L1, SEC61B, SELENOO, SELENOP, SELP, SEMA4G, SEPHS2, SERAC1, SERPINA10, SERPINA12, SERPINA6,
SERPINA7, SERPINC1, SERPIND1, SERPINF1, SERPINF2, SERPING1, SERPINH1, SERTAD1, SERTAD3, SFXN5, SGMS2, SGPL1, SGPP2, SH3BP5, SH3YL1, SHF, SHMT1, SIAH2, SIPA1, SIPA1L3, SIRT3, SIRT4, SIRT7, SLC10A1, SLC12A7,
SLC12A9, SLC15A4, SLC16A12, SLC16A2, SLC17A2, SLC17A3, SLC17A8, SLC19A2, SLC25A19, SLC25A23, SLC25A37, SLC25A45, SLC25A48, SLC26A1, SLC26A11, SLC26A2, SLC26A4, SLC27A3, SLC29A1, SLC2A2, SLC2A9, SLC31A1, SLC35A1, SLC35E2B, SLC38A3,
SLC39A14, SLC39A2, SLC39A8, SLC3A1, SLC40A1, SLC46A1, SLC46A3, SLC49A3, SLC4A9, SLC50A1, SLC66A2, SLC6A13, SLC6A16, SLC7A8, SLC8B1, SLCO1B3, SLCO2A1, SMAD3, SMARCD2, SMIM1, SMIM22, SMLR1, SNED1, SNRPD3, SNX22,
SNX25, SNX32, SORD, SOX12, SOX4, SPAG4, SPAG8, SPATA13, SPATA2L, SPATA3, SPC24, SPTBN2, SQLE, SQOR, SRD5A2, SRGAP3, SRSF4, SSBP3, SSNA1, ST3GAL4, ST6GAL1, ST6GALNAC6, STARD13, STARD4, STAT1,
STAT2, STAT5B, STEAP3, STIM2, STK36, STMP1, STOM, SUCNR1, SUGCT, SULT1B1, SUSD4, SVIL, SVIP, SYCE2, SYNE2, SYNE4, SYT1, SYT3, SYTL5, TAPBP, TBC1D10A, TBC1D2B, TBCCD1, TBX3, TCEA3,
TCIM, TCIRG1, TEDC2, TEF, TENT4A, TERT, TESK2, TFEB, TFR2, THAP11, THPO, TIAM2, TIFA, TIMMDC1, TINAG, TK1, TKFC, TLE2, TLE5, TLE6, TM2D2, TM7SF2, TMC4, TMEM101, TMEM123,
TMEM126B, TMEM134, TMEM14A, TMEM176A, TMEM176B, TMEM205, TMEM220, TMEM221, TMEM229A, TMEM25, TMEM256, TMEM278, TMEM39B, TMEM45A, TMEM50A, TMEM59, TMEM86B, TMIE, TMPRSS6, TMTC4, TMX3, TNFRSF14, TNFRSF19, TNFRSF25, TNFSF10,
TNFSF14, TNRC18, TOB1, TOMM40L, TPGS2, TPPP, TPRKB, TPST1, TRAFD1, TRAM1, TREM2, TRH, TRHDE, TRHR, TRIAP1, TRIM14, TRIM21, TRIM65, TSC22D1, TSC22D3, TSGA10, TSHR, TSPAN14, TSPAN4, TTC36,
TTC39C, TTR, TUBD1, UBE2H, UBE2L6, UBE2R2, UGT3A1, UPB1, UPP2, UQCC2, UROC1, UROD, USF1, USF2, USP2, USP21, VASN, VEGFA, VGLL4, VKORC1, VMO1, VPS28, VPS9D1, VTN, WASF1,
WBP1, WDCP, WDFY2, WDR45B, WDR91, WDR97, WHR1, WNK4, WRAP73, WSB1, WWC1, YPEL3, ZBTB12, ZBTB38, ZBTB40, ZC3H11A, ZC4H2, ZCWPW1, ZDHHC9, ZFC3H1, ZFHX2, ZFHX4, ZFP36L1, ZFYVE1, ZFYVE28,
ZHX3, ZKSCAN1, ZMYND10, ZMYND15, ZNF219, ZNF235, ZNF260, ZNF276, ZNF385A, ZNF454, ZNF467, ZNF473, ZNF606, ZNF692, ZNF830, ZNRF1, ZPR1

Decreased expression (644):
AASS ABCB8 ABCD3 ABCF1 ABHD10 ABHD6 ABLIM1 ABLIM3 ABR ACAA1 ACACB ACAD11 ACADL ACO2 ACOT12 ACOT8 ACOT9 ACOX1 ACSF3 ACTG1 ADAMTS1 ADCK2 ADRA2A ADSL ADTRP
AGPAT3 AIFM2 AIG1 ALDOA ALDOB ALPL ANAPC4 ANKRD40 ANKRD49 ANO6 ANXA5 AP1M1 APMAP APOA4 AQP3 ARF4 ARHGAP27 ARHGDIA ARHGEF5 ARL1 ARL2 ARMC8 ARMCX3 ARPC5 ARSG
ASAP1 ASB17 ASIC5 ATG2A ATIC ATL2 ATP5MC3 ATP6V0A1 ATP6V0C ATP6V0E1 ATP6V1B2 ATP6V1E1 ATP6V1H ATXN10 BABAM2 BAIAP2L1 BCAP29 BCL2L13 BCO1 BFAR BHLHA9 BLM BMPER BNIP3L BOP1
BRMS1 BSCL2 C11orf24 C18orf54 C6orf120 C8orf76 CA2 CADM1 CALU CAMK2D CAPN2 CAPRIN1 CARM1 CASP8 CAST CASZ1 CBFA2T3 CC2D1B CCDC120 CCNI CD14 CDC42 CDC42BPA CDKN1A CEBPD
CELF2 CEND1 CEP120 CERKL CGREF1 CHCHD4 CHI3L1 CHKB CHMP1B CHMP2B CHRDL2 CHRNA2 CIDEC CLINT1 CLIP2 CLSTN3 CLUH CMIP CMPK1 CMTM4 CNNM2 CNTNAP1 CNTRL COL15A1 COL4A1
COLGALT1 COPB1 COPB2 COQ4 COQ7 CPT1A CPT1B CPT2 CRAT CREB3 CREB3L3 CREB5 CS CTIF CTNNA1 CTNNBL1 CTPS1 CTPS2 CTSD CTSL CTTN CUX1 CYCS CYP26B1 DCAF13
DCAKD DCTN1 DCUN1D3 DDHD2 DDX1 DDX56 DEF8 DENND2B DERL1 DGAT1 DGKH DHX37 DKK3 DLGAP2 DLST DNAH3 DNMBP DOP1B DOT1L DPP9 DPY19L1 DROSHA DUSP3 DYNC1I1 DYNC1LI1
EBNA1BP2 ECI2 EHD4 EHHADH EI24 EIF2S1 EIF3B EIF4G3 EIF6 ELMOD3 ELOVL3 ELOVL5 ELOVL7 ELP3 EMILIN2 ENC1 ENDOD1 ENTPD5 EPB41 EPS15 ERMP1 ETF1 ETFDH EXOC6B EXOSC9
FA2H FABP2 FAF1 FAM124A FAM187B FAM20A FAM3C FARSB FASTK FASTKD4 FBXO4 FBXW8 FCHSD1 FEV FEZ2 FHDC1 FITM2 FKBP1A FREY1 FRMD6 FRY FSAF1 FTL FTSJ3 FUNDC2
FURIN FUS FYB2 FYRD1 GALNT2 GARS1 GCC2 GFRA1 GIPC1 GLCE GLRX GLRX5 GLYCTK GMFB GOLM1 GPAM GPAT3 GPATCH2L GPATCH4 GPD2 GPT2 GRB14 GRN GRPEL2 GSK3A
GSR HACD3 HADHA HEMK2 HGS HIF1A HILPDA HJV HMGB3 HNRNPL HPRT1 HR HSD17B13 HSD17B4 HSDL2 HSPD1 HYAL2 IDUA IGFBP1 IGSF11 IGSF5 IMMT IMPA2 INHBE INO80C
INSIG2 IPO5 IPO9 IRAK2 KCNK3 KCTD17 KCTD9 KIAA0513 KIAA0930 KIRREL1 KLHDC2 KLHL7 KPNB1 KRCC1 KTN1 LAD1 LAMB3 LANCL2 LBH LCLAT1 LEPROTL1 LIPA LITAF LPCAT3 LPIN2
LPIN3 LRATD2 LRP10 LRRC20 LRRC28 LRRC39 LRRC59 LRRFIP1 LTV1 LYRM1 MAL2 MAP4K4 MAP7 MAPRE3 MAST2 MAT1A MBTPS2 MCUR1 MDH2 MED9 MEGF8 METTL1 MFN2 MFSD2A MFSD6
MGLL MICU1 MIDEAS MIGA2 MINDY1 MKNK2 MLYCD MMADHC MPDU1 MPPE1 MRPL17 MRPS18B MRPS2 MTHFR MTOR MTTP MTX2 MVP MYBBP1A MYH10 MYO1C MYO5B MYO9B MYOM1 NAP1L1
NCEH1 NCKAP1 NDUFAB1 NEDD4L NEK6 NEK7 NHP2 NIPAL1 NLN NLRP12 NOL6 NPC1 NPLOC4 NPNT NRG1 NRG4 NSF NSFL1C NSUN3 NT5C2 NUBP1 NUDCD2 NUDT18 NUDT5 NXNL1
OCSTAMP ODC1 OFD1 OGDH OPLAH OPTN P2RY14 P3H4 PABPC1 PABPC4 PAIP1 PALM2AKAP2 PAPLN PARN PCSK5 PCTP PDE4D PDK4 PDLIM1 PEDS1 PEX11A PEX13 PEX14 PEX16 PEX19
PEX39 PEX5 PGAM1 PGD PGM3 PHB1 PHB2 PHOSPHO1 PI4KA PIGO PIK3C2A PJA1 PLA2G4F PLAA PLBD1 PLCB1 PLCE1 PLEKHA1 PLIN2 PLIN5 PLPP1 PLPP5 PMEPA1 PNPLA2 PNPLA8
POLE4 POR PPCS PPFIBP1 PPIF PPP2R1A PPP2R1B PPP2R2D PPP3CC PPP4R1 PRELID2 PRF1 PRMT7 PRRC1 PRRG4 PRUNE1 PSMA5 PSMC1 PSMC4 PSMD11 PSMD12 PSMD3 PSMD4 PSMD8 PTP4A3
PTPA PTPN11 PUF60 PUM3 PUS10 PXK PXMP4 QSER1 QSOX2 QTMAN RAB1A RAB30 RAB9A RABL3 RAPGEF1 RBKS RBM3 RBM45 RBPMS REEP3 REPS1 RFFL RHBDD2 RHBDF1 RHOQ
RHOU RHPN2 RIOX2 RNF11 RNF144A RNPS1 RPS6KA4 RRAS2 RTF2 RUSC2 SACK1H SAMM50 SCAMP5 SCARB2 SCN4B SCNN1G SDCBP2 SDSL SEC22B SEC23A SEC24D SEH1L SEL1L3 SERINC2 SF3B3
SGMS1 SH3GLB1 SHLD1 SHOX2 SHTN1 SIDT2 SIRAL2 SLC10A3 SLC12A4 SLC16A1 SLC16A5 SLC20A1 SLC22A5 SLC25A12 SLC25A20 SLC25A22 SLC25A3 SLC25A46 SLC25A47 SLC27A4 SLC35C1 SLC35G1 SLC3A2 SLC4A4 SLC52A2
SLX4 SMARCA4 SMIM36 SMOX SMYD1 SMYD5 SNX12 SPECC1 SPINK5 SPRYD3 SPTAN1 SPTBN5 SPTLC2 SRCIN1 SRPRA SRRM4 SRXN1 ST3GAL5 STAM2 STX12 SUCO SUN2 SUSD1 SYNM SYNPO
SYT12 TACC2 TANC1 TARS1 TBCK TBL1XR1 TBL2 TCHH TDO2 TECPR1 TEN1 TG TGFBR2 TGM2 THOC5 THUMPD3 TIMM17A TINAGL1 TJP2 TLCD4 TLCD5 TLR5 TMBIM1 TMCC3 TMED4
TMED5 TMEM120A TMEM131L TMEM135 TMEM167A TMEM171 TMEM214 TMEM268 TMEM62 TMEM64 TMEM65 TMEM82 TMEM87B TMTC2 TNFAIP1 TNFRSF12A TNIP1 TOM1L2 TOMM20 TOR1A TOR1B TOR3A TPD52 TPR TREH
TRIM2 TRIP6 TRPM5 TRPV2 TRUB2 TTC27 TTC39A TTLL11 TUBB2A TUBGCP2 UBE3C UBE4B UBXN8 UCP2 UNC45A UNC5B URB2 USP14 USP22 VANGL1 VCL VKORC1L1 VPS8 VWA8 VXN
WDR36 WDR46 WDR73 WDR77 WDR93 WSB2 WWP2 XRN2 YPEL4 YWHAG YWHAH YWHAZ ZBTB7C ZDHHC5 ZNF608 ZNF655 ZNF672 ZNF746 ZWINT
